# LJP007 HEPG2 24H-ALW-II-49-7-10

Organism: Homo sapiens
Source: Enrichr library LINCS L1000 Chem Pert
Set type: genes differentially expressed after treatment with a drug or compound
Resource: https://clue.io/

Up-regulated or higher (35):
SRC, AKR1C1, ABAT, ESR1, KRT17, SATB1, CDC50B, TSPYL5, EFHD1, ANXA3, LAMC2, FBP1, GFOD1, CYP27A1, EZR, S100P, AKR1C3, GPI, DMTF1, LCN2, RIMBP2, RGCC, FABP4, PALLD, VAT1,
AKR1C2, CHN2, SQSTM1, CES1, TUBB2A, G0S2, ACKR3, SIX1, SFN, TPD52

Down-regulated or lower (45):
- ADARB1 (adenosine deaminase RNA specific B1)
- ADORA2B (adenosine A2b receptor)
- BEX3 (brain expressed X-linked 3)
- CCND2 (cyclin D2)
- CD14 (CD14 molecule)
- CD44 (CD44 molecule (IN blood group))
- CP (ceruloplasmin)
- CRELD2 (CRELD disulfide isomerase 2)
- CST3 (cystatin C)
- CXCL12 (C-X-C motif chemokine ligand 12)
- DPM3 (dolichyl-phosphate mannosyltransferase subunit 3, regulatory)
- EDN1 (endothelin 1)
- EFEMP1 (EGF-like fibulin extracellular matrix protein 1)
- EPS8 (EGFR pathway substrate 8, signaling adaptor)
- FABP7 (fatty acid binding protein 7)
- FGG (fibrinogen gamma chain)
- GAP43 (growth associated protein 43)
- HES1 (hes family bHLH transcription factor 1)
- HMGCS1 (3-hydroxy-3-methylglutaryl-CoA synthase 1)
- HSPA6 (heat shock protein family A (Hsp70) member 6)
- IGHM (immunoglobulin heavy constant mu)
- IGKV1-5 (immunoglobulin kappa variable 1-5)
- IGLV2-23 (immunoglobulin lambda variable 2-23)
- JAG1 (jagged canonical Notch ligand 1)
- LGR4 (leucine rich repeat containing G protein-coupled receptor 4)
- MAFF (MAF bZIP transcription factor F)
- MARCKS (myristoylated alanine rich protein kinase C substrate)
- MTFR1 (mitochondrial fission regulator 1)
- NOTCH2 (notch receptor 2)
- NREP (neuronal regeneration related protein)
- P3H2 (prolyl 3-hydroxylase 2)
- PEG3 (paternally expressed 3)
- PHACTR2 (phosphatase and actin regulator 2)
- PHLDA2 (pleckstrin homology like domain family A member 2)
- PLAGL1 (PLAG1 like zinc finger 1)
- PTX3 (pentraxin 3)
- SCD5 (stearoyl-CoA desaturase 5)
- SGK1 (serum/glucocorticoid regulated kinase 1)
- SLC2A3 (solute carrier family 2 member 3)
- SLC39A14 (solute carrier family 39 member 14)
- SLC6A8 (solute carrier family 6 member 8)
- STAR (steroidogenic acute regulatory protein)
- TNFSF10 (TNF superfamily member 10)
- VDAC1 (voltage dependent anion channel 1)
- WT1 (WT1 transcription factor)
